Organism: Homo sapiens
Source: ChEA3 benchmark signatures
Content: genes that go down after a single transcription factor is knocked out, knocked down or overexpressed (GEO study)

Genes (363):
A2M AASS ABHD17A ACAD8 ACBD7 ACTG2 ACVR1 ADM AIG1 ALCAM ANXA3 APH1B APOE ARHGAP42 ARHGDIB ARHGEF12 ARHGEF35 ARHGEF5 ARHGEF9 ARPIN ASB1 ASL ASS1 ATOSA ATP5PO
ATP6V1G2 ATP8A2 BAG2 BARD1 BNC2 BOK C1QTNF9B C1S CA5BP1 CABLES1 CAMK2D CARD6 CARMIL1 CASP8 CCDC124 CCNA1 CCNB2 CCNDBP1 CDH6 CDKN1B CDX4 CENPVL2 CHAC1 CHN1 CHRNA5
CIB2 CIMAP3 CLEC4D CLEC6A CLK1 CLPB CMKLR2 CNKSR1 CNPPD1 COA5 COL18A1 CP CPSF7 CPXM1 CPXM2 CRABP1 CRCP CRTC3 CRYBB1 CRYBG3 CTSV DAB2 DACT2 DDAH1 DDX25
DHRS11 DHRS2 DHRS7 DMXL2 DNAJC12 DNM3 DPP4 DPY19L2P2 DRAP1 DUSP6 ECI2 EDIL3 EDNRB EHHADH ELAVL2 ELOB EMB EMC9 ENOX1 ENPP2 ENTREP1 EPB41L4A EPCAM EPHA3 EPHA7
ESRP1 ETS1 FGF12 FIGN FKBP7 FKBP8 FLI1 FLT1 FOLR1 FOXP4 FRAS1 FREM2 FRZB GAP43 GLRA2 GLT8D2 GNG11 GNG2 GPM6A GRAMD1B GRB14 GRHPR GRPR GULP1 GUSB
GYPC H2AC12 H2AC13 H2AC15 H2BC21 H3C10 H4C4 HAND1 HESX1 HIPK2 HJURP HLA-DMA HLA-DPB1 HLA-DQB1 HLA-DRA HLA-DRB4 HMGCS1 HPGD HTR1D HTR7 HYLS1 ICA1L IFRD1 IL13RA2 ITPR2
KAT2B KCNA6 KCND2 KCTD7 KIF1A KLF7 LACTB LAMA2 LAMP5 LANCL1 LCMT2 LHX2 LIN7A LINC00174 LINC00310 LMO3 LRCH1 LRRC17 LRRN3 LRRTM3 LXN LYVE1 MAFIP MAL2 MANSC1
MAP2 MAP2K5 MAP4K4 MEF2C MEGF10 MEIS2 MEIS3P1 MGST3 MME MPPED2 MRPL46 MRPS33 MTHFS MYB NCK2 NDUFB3 NEDD4 NFIA NFIB NIBAN1 NLGN1 NLRP11 NLRP4 NMI NNAT
NNT NOSIP NR4A2 NRG4 NRIP1 NRK NRSN2 NRXN3 OLFML3 OLIG3 OR2B6 PABPC1L PARM1 PARP14 PARP8 PARVA PBX2 PC PCDH18 PCDH7 PCDHB17P PCDHB3 PCDHGB4 PDE3A PDE4B
PDPN PDZD4 PEAK1 PLCD1 PLCL2 PLXDC2 PPIL3 PPP1R16B PRNP PTGR3 PTPRM PTPRU PUS10 PXDC1 RAB25 RABGEF1 RBMS2 RBMS3 RIC3 RIMS2 RIPOR2 RNASEH2B RNF25 RNF26 RNLS
ROMO1 RPEL1 RPL39L RRBP1 RTP1 RUNX1T1 RWDD2B RXRG RYR3 SAT1 SATB1 SATB2 SBDS SCG3 SCG5 SCRN3 SDC2 SELENOP SEMG1 SERTAD4 SGMS2 SH3GL1 SHISA3 SHTN1 SLC16A2
SLC16A9 SLC22A3 SLC25A38 SLC38A5 SLC44A3 SLC6A9 SLC9A7 SMAD3 SMDT1 SMPDL3B SNORA80E SNORD109A SNORD116-11 SNORD116-21 SNORD116-23 SNX1 SORBS2 SP140L SPATS2L SPC25 SPIN4 SPINT1 SPOCK1 SRF STAG3L4
STAMBPL1 STK32A STRA6 SULT1C4 SUMO1P3 SYNDIG1 SYNPO2 TARS3 TBL1X TBX10 TBX5 TCF7L1 TDRD5 TERC TET3 TFPT TGFBR2 TGFBRAP1 THBS1 THYN1 TIMM8B TKFC TLCD5 TLN2 TMEM201
TMEM248 TMX4 TNFAIP6 TNFRSF11A TNIK TNMD TPM2 TPST1 TRAF3IP2 TRIM13 TSPYL5 TVP23A TYRO3 TYW1 U2AF1L4 UGT8 UIMC1 USP41P VAMP2 VGLL3 WDR76 ZIC2 ZNF248 ZNF257 ZNF385D
ZNF442 ZNF486 ZNF492 ZNF528 ZNF578 ZNF667-AS1 ZNF682 ZNF69 ZNF737 ZNF788P ZNF826P ZNF90 ZNF93

Experiment: TET3 DEPLETION HUMAN GSE51901 CREEDSID GENE 2989 DOWN
